Gene list: BRD-K28307902_Flutamide_VCAP_24.0_h_28.96_um
Species: Homo sapiens
Database: Harmonizome dataset LINCS L1000 CMAP Signatures of Differentially Expressed Genes for Small Molecules
Set type: small molecule perturbation
Association: gene-small molecule associations by differential expression of gene following small molecule perturbation
Measurement: gene expression by L1000 assay

Increased expression (16):
- 1060P11.3
- ADGRF5 (adhesion G protein-coupled receptor F5)
- BAMBI (BMP and activin membrane bound inhibitor)
- CAMK2N1 (calcium/calmodulin dependent protein kinase II inhibitor 1)
- CCND2 (cyclin D2)
- CD55 (CD55 molecule (Cromer blood group))
- CST1 (cystatin SN)
- CXADR (CXADR cell adhesion molecule)
- GREM1 (gremlin 1, DAN family BMP antagonist)
- IGFBP3 (insulin like growth factor binding protein 3)
- MTSS1 (MTSS I-BAR domain containing 1)
- S100A8 (S100 calcium binding protein A8)
- S100A9 (S100 calcium binding protein A9)
- SESN1 (sestrin 1)
- SLC2A3 (solute carrier family 2 member 3)
- TMEM45A (transmembrane protein 45A)

Decreased expression (13):
- INSIG1 (insulin induced gene 1)
- FADS1 (fatty acid desaturase 1)
- ENTPD4 (ectonucleoside triphosphate diphosphohydrolase 4)
- IGF1R (insulin like growth factor 1 receptor)
- LDLR (low density lipoprotein receptor)
- HMGCS1 (3-hydroxy-3-methylglutaryl-CoA synthase 1)
- CCND1 (cyclin D1)
- HOMER2 (homer scaffold protein 2)
- FAS (Fas cell surface death receptor)
- ALDH1A3 (aldehyde dehydrogenase 1 family member A3)
- CASP7 (caspase 7)
- GCH1 (GTP cyclohydrolase 1)
- NKX3-1 (NK3 homeobox 1)
